SCHEMBL5061501
Homo sapiens, Harmonizome dataset DeepCoverMOA Drug Mechanisms of Action

Link: https://pubchem.ncbi.nlm.nih.gov/compound/3142532
Set type: drug perturbation
Association: gene-small molecule associations by differential expression of gene following small molecule perturbation
Measurement: protein expression by mass spectrometry

High expression (99):
C7 MYH13 METTL22 ZG16B SRSF8 BBS9 DDTL SLF2 PKM DDN CAPN6 SASH1 DAAM1 DGCR2 TULP4 SUMO1 PRDM15 EGR1 DCHS1 PRDX4 CES2 TOR1AIP2 TRIM44 PEX26 PPP2R3A
MRPS23 RBM7 BET1 USP27X AGTPBP1 ZNF337 MLH3 ETS2 USB1 RPL37A SLC25A15 TBC1D12 NOP10 TBC1D32 HNRNPA1 CYP27B1 ZDHHC9 MAGEA6 RBBP4 MEMO1 CELSR3 ACTL6A BAIAP2 SPATA2 OVCA2
YTHDC1 ZNF22 SEMA6B DENND2B ICMT ZIC2 RFX7 TMED5 MED19 AFAP1L1 RBM3 RMI2 CYBRD1 TFAP2E DUOX1 NANP SRPK2 TTLL12 LBR SNX17 SNAPC2 CCT2 MAPK8 SH3RF2 SELENOT
TUBG1 UBE2L6 SPIN4 PABPC1 ZNF567 TSR2 NDUFA6 CDC42SE2 TRAF5 DDX31 C2orf69 FKBP14 TST MAST3 SDHAF3 REV1 H2AZ1 DUSP3 NDRG2 COPG1 NGDN DNAJA3 ZNF101 ATG101

Low expression (98):
PPP1R26, LTBR, ARL4A, PROSER3, SELENOM, BCO2, ZFTRAF1, ENTREP3, MYH15, ACSL6, ZFP36, POLR2I, FRMPD1, MOSPD3, RNF13, LINS1, DEAF1, IL17RA, CCDC112, VCF1, BBS2, ENOX2, SOCS2, HBA1, SLC6A6,
CLGN, ZFAND2A, UHMK1, MYO15B, HACE1, CMC4, CBR1, FKBP7, BACH2, TMC4, TRAK2, SLC1A1, COQ2, ZNF791, MYZAP, SLC61A1, XYLT2, TYW2, CDC42EP2, TNFSF9, MOCS2, HIVEP2, FBXL2, EXPH5, B3GALNT2,
RHBDF1, CIRSR, GDPGP1, GNB5, ZNF354A, CCDC9B, ZKSCAN3, TRIML2, HHEX, PEMT, SUCO, PLA2G6, ABCA12, ZNF385B, B9D1, AMPD1, FOXJ3, IGFBP5, PIP4P2, GAB1, BORCS5, TBPL2, JPT1, ZNF397, RNF223,
SLC30A6, ITGB2, CCDC66, ZRANB1, FHIP1A, ZNF664, ZZZ3, WWC2, ZNF76, RGPD2, BCL7B, GXYLT1, TM7SF2, KDELR1, DAP, STXBP6, ERG28, HEXIM2, LPGAT1, RHOQ, CKM, SPCS3, ARL4C
